# Honokiol

Organism: Homo sapiens
Source: Enrichr library LINCS L1000 Chem Pert Consensus Sigs
Set type: genes differentially expressed after treatment with a drug or compound
Resource: https://maayanlab.cloud/sigcom-lincs/#/Download

Up-regulated or higher (248):
ABCC5, ABHD3, ACIN1, ACSL1, ADCY9, ADIPOQ, AFF1, AGPAT5, AHNAK2, AMDHD2, ANGPTL2, ANKRD10, ANPEP, AP5M1, ARG2, ARHGAP29, ARHGDIB, ARNT2, ASPN, ASS1, ATAD2, BGN, BHMT2, C1QTNF3, CA12,
CALCA, CANT1, CASP10, CCDC86, CD55, CD93, CDCA3, CFB, CFD, CFH, CILP, CLIC4, CNDP2, CNIH4, COL10A1, COMP, COQ8A, CUX1, CXCL1, CXCL14, CXCL6, CYCS, DCLK1, DCN, DCUN1D2,
DEGS1, DLD, DNAJA3, DNAJC12, DNM1L, DPP4, DSE, DTL, ECHDC3, EEF1A2, EEF1E1, ENOPH1, EPYC, ERBB3, ESR1, ETNK1, FAM120A, FASTKD3, FGFR1, FKBP14, FUT1, FUT8, FZD2, G0S2, GAB2,
GAL, GALNT14, GAREM1, GAS1, GATM, GEMIN4, GOLM1, GPRC5C, GTF3A, GUCY1A1, GULP1, HAUS3, HELLS, HOXB2, HOXB6, HOXC10, HOXC6, HOXD1, HSPA4L, ICE1, IFRD2, IMP4, IPO9, ITIH5, KAZN,
KIF14, KIF23, KIF2A, KIF5B, KRT18, L1CAM, LACTB2, LAMB1, LGALS3BP, LMO2, LPAR2, LPCAT1, MAEA, MBP, MEOX1, MEOX2, MFAP4, MFAP5, MGAT2, MGLL, MICU2, MMP2, MN1, MRPS2, MSLN,
MTRR, MTUS1, MYH10, MYO5C, NAA16, NAT1, NDC80, NDUFAF4, NDUFS6, NHERF1, NMU, NNMT, NOTCH2, NOX4, NPTX2, NR2F2, NSF, NVL, NXN, OSBPL10, OXA1L, PAFAH1B1, PAXIP1, PBK, PCLAF,
PCNA, PDE10A, PDGFD, PDGFRL, PDZD2, PEG10, PFKM, PHACTR2, PHTF2, PIK3C2B, PLAAT3, PLEKHM1, PLK2, PLS1, PNMA8A, POGLUT2, POLE2, POLR3B, POLR3K, PPP1R1A, PRKAR2B, PRPF4, PRR4, PSMD5, PTGIS,
PXDN, RAB29, RAB8A, RAD51AP1, RARRES2, RBP4, RBPMS, REC8, REG1A, RET, RETREG1, RNH1, RWDD1, S100A4, SACS, SASH1, SC5D, SCNN1A, SCUBE2, SDHA, SGCE, SHB, SIX1, SLBP, SLC12A2,
SLC29A2, SLC38A1, SLC39A8, SLC4A2, SLC7A8, SLCO3A1, SLIT2, SMC1A, SNRNP25, SOBP, SPOCK1, SPON1, SPON2, SPP1, SRM, ST6GAL1, ST6GALNAC5, STIP1, STK39, SUPV3L1, SUV39H1, TACC3, TBL1X, TENT4A, TES,
TFF1, THAP11, TIGAR, TIMM17A, TM4SF4, TM7SF3, TMEM126B, TMEM70, TMPRSS3, TNFAIP6, TOB1, TPD52, TSPAN12, TTC39A, TUBG1, UCP2, VCAM1, WASF1, WASHC4, WT1, ZDHHC11, ZHX2, ZMPSTE24

Down-regulated or lower (243):
NR4A3, CDH1, TPM4, ATF3, TNFAIP3, EIF4B, APOBEC3B, YWHAZ, RGCC, CD48, GGH, KRT19, MCL1, RELB, ETHE1, HEPH, RNASE6, GADD45B, MAP1LC3B, CPA3, ID3, CXCL12, CD52, TPST2, LCK,
HMGB2, SLC25A14, GLUD2, PRKCQ, KCNJ2, GLUL, PRG2, MRPS16, HMGA1, AMT, KLF2, GSDMB, LY75, DRC9, RAMP3, GSDME, KRT23, UBE2G2, LETMD1, LTA4H, TAGLN2, FXYD3, YPEL1, CDKN1A, CYP27A1,
ARG1, ITK, CEACAM1, CTSO, HPGD, HEY1, TOX, SERPINB2, VEGFC, KLF9, ALCAM, EPHX1, CD59, STC2, LBH, KYNU, ANXA1, TSPAN7, SAT1, PIGP, BPI, LEFTY1, NPC2, CLCA1, APOBEC3G,
CADM1, CAMK2N1, HERPUD1, IER5, EPHA4, CD3D, FABP7, QPCT, IRF6, NEBL, FOS, PDIA3, CDC42EP3, COCH, CHI3L2, NPDC1, IL7R, ARID5B, PARM1, PLPP1, AQP4, SFN, FCN1, LEF1, PSAP,
LASP1, HMGCS2, TARBP1, TAL1, RUBCNL, DIPK1A, ID4, ABCG2, SLC26A3, PADI2, NDRG1, JUNB, NTRK2, IGBP1, MMP9, VCL, ADH5, SLC22A4, MARCKS, KRT5, LAMP3, MMP8, FN1, TOMM20, COG7,
DKK3, LGR5, NRN1, DKK1, AZIN1, LTBP1, SNAP25, MAMLD1, TCEAL4, PGAP3, COX15, ACSL5, S100A10, LGALS3, PFKL, ERGIC3, MEF2C, GRN, RCN1, HLA-B, S100A7, ID1, CD3E, TCEAL1, FCGBP,
WIF1, HNMT, CTSH, PDE8B, GATA2, AKT3, ZG16, FOSB, TACSTD2, HSD17B11, KLF6, IFITM1, PNRC1, KLF4, CDH3, TLK2, RAPGEF2, MMP12, PKP1, BTG1, RND3, KRT6B, SLC2A3, ENO2, S100A8,
RRAS, PPP1R15A, CLDN8, TCF7, RCAN1, ADAT1, TSPAN31, PEA15, ADM, ADAMDEC1, SATB2, TSPAN5, DUSP5, S100A2, S100A9, CBX7, RIOK3, CYBB, SERPINI1, CES1, MYLK, TBX3, RFNG, JAG1, KRT6A,
MAFF, CCL18, MAN2A1, FABP1, ALDH5A1, PDLIM1, EFNB2, DYNC1I1, GAD1, MS4A12, GSTZ1, ERAP2, IL2RG, LPXN, GIMAP5, CST3, BEX1, NDRG2, AOC1, GM2A, AKR1B10, GJA1, EGR3, CEACAM6, EMP1,
FCGRT, RHOC, KDM3A, ACTA2, FERMT1, S100P, CLCN3, ZNF266, RPL36, F3, MAOA, SNCA, ATP8A1, SRC, APOLD1, CAPG, CD2, TP63
